4EGI-1_HT-29
Homo sapiens, Harmonizome dataset Tahoe Therapeutics Tahoe 100M Perturbation Atlas

4EGI-1 perturbation in HT-29 cell line (Tahoe Therapeutics)

Set type: drug perturbation
Association: gene-drug perturbation associations by differential expression of gene following drug perturbation
Measurement: gene expression by RNA-seq

Increased expression (100):
LMO7, EXT1, TNFRSF21, MYH14, TJP1, SMAD3, KRT8, KRT18, KRT20, MYO1E, IGF2BP2, ABTB2, PTPRK, SLC12A2, EXPH5, KLF5, ZSWIM6, ERRFI1, PITPNC1, PDLIM5, PLK2, LYZ, POF1B, AFF1, ST3GAL1,
ATXN1, HSP90B1, NCEH1, GCNT3, HIVEP2, CTBP2, SGMS2, PDZD8, SIK3, EEF2, EEPD1, BCL2L1, FOXP1, NEDD4L, FTH1, FNDC3B, EIF3H, CYP3A5, TRAPPC9, GAREM1, FAT1, LOC102724023, ETV6, RPS12, EMP1,
UTRN, INTS6, ERN1, B4GALT5, EPS8, PRKN, DNAJC3, MARCHF3, ROCK2, IMMP2L, ASTN2, CCSER1, FOXO1, SERPINA1, FOSB, HIVEP1, ARHGAP42, TLE4, MYADM, ARHGAP32, MYO5B, LOC112694756, VMP1, FHL2, ITPRID2,
TRIB1, EGFR, CCNYL1, BAIAP2L1, PPP1R15A, TBC1D8, PRR5L, PDE4D, LIMA1, PELI1, RPS16, NEBL, PGCKA1, TMC5, RPS2, RPS3, ADARB1, DCBLD2, ATP1B1, PPARD, GOLGB1, LURAP1L, LAMA4, HSD17B2, DST

Decreased expression (100):
NDRG1, HSPA5, PTMA, HNRNPA2B1, NAMPT, RAD21, OGA, TPT1, RBM39, SCD, ZMYM2, TNFRSF10B, ZNF292, VIM, KDM3A, PIK3C2A, UBR5, PLAUR, TRA2A, TMSB10, THOC2, RTN4, YWHAZ, GOLGA4, ERO1A,
GARS1, TM9SF3, PNISR, PAN3, PSME4, PTK2, SBF2, TMEM41B, TXNRD1, PGK1, ARL6IP1, ANLN, ADAM17, LCORL, USP3, CD46, NUCKS1, FAM13A, ZFAND3, CENPF, HELZ, MARCHF6, UBA6, RLF, WSB1,
TPD52, ITPKC, ZFAND6, RBPJ, PUM2, EZR, H1-0, ITGB1, RB1CC1, ZDHHC20, POMP, ACACA, PTEN, P4HA1, CCNL1, RAP1B, RNF145, FOSL1, CNOT2, ESRP1, SAMD12, DENND4C, GNAS, ANKRD12, FAM162A,
PPP3R1, PDS5B, SETD5, HNRNPH1, ZMYND8, PTP4A2, BIRC6, NECTIN2, BAZ2A, CAPZA1, ANKRD11, HNRNPD, RSBN1L, WASF2, NIBAN2, ARPC2, ARID4B, CTTNBP2NL, MATR3, ACSL3, STARD4, ATP11B, PTBP2, MAP3K2, DNAJC1
